Organism: Homo sapiens
Source: Enrichr library Sciplex Drug Perturbation Signatures 2025
Set type: genes differentially expressed after treatment with a drug or compound
Resource: https://jaspar.elixir.no/

Up-regulated or higher (500):
AADAC, AAK1, ABCC1, ABCC2, ABHD3, ABL1, ABL2, ABTB3, ACSL3, ACTG1, ACTN1, ACTN4, ACTR2, ACYP2, ADAM9, ADNP, AEBP2, AGFG1, AGO3, AGPAT4, AGR2, AHNAK2, AKR1C1, AKR1C2, AKR1C3,
ALDH1A1, ALDH3A1, ALDH7A1, ANO10, ANXA4, ANXA5, APMAP, ARHGAP21, ARHGAP42, ARIH1, ASAP1, ASB7, ASH1L, ATAD2, ATF6, ATIC, ATP1B3, ATP5F1B, ATP5MJ, ATP5PD, ATXN7, ATXN7L1, ATXN7L3, AURKB, B4GALT4,
BABAM2, BAZ1A, BECN1, BMPR2, BORCS5, BPTF, BRAF, BRCC3, BRI3BP, BSG, BTAF1, CALM1, CALM2, CAMK2D, CAPN1, CASK, CAVIN2, CBFA2T2, CCNT1, CD151, CD2AP, CD320, CD99L2, CDC42BPB, CDK13,
CEACAM1, CEACAM19, CEACAM6, CELF1, CELSR1, CEMIP2, CEP350, CEP83, CFAP44, CHCHD3, CHD9, CLDN15, CLDN2, CLEC16A, CLN6, CLSPN, CMIP, CMTM7, CNKSR3, CNNM1, COL4A5, COLGALT1, COPA, CORO1C, CPLANE1,
CPLX2, CPNE4, CPT1A, CREM, CTSB, CTTN, CUL1, CYB5B, CYBA, DCAF1, DCTN4, DDX17, DDX24, DENND4A, DESI2, DGKG, DHCR7, DIAPH3, DLGAP3, DNA2, DNAJA1, DNAJC1, DNAJC7, DNPEP, DOCK10,
DOCK7, DPH6, DSCAML1, DST, DYNC2H1, EDRF1, EEF2, EFR3B, EIF3A, EIF4A3, EIF4G1, EMP2, ENOX2, EPB41L1, EPC1, EPHB4, EPS15L1, ERC1, ERC2, ERO1A, ESRRA, ESYT2, ETF1, FADS2, FAF1,
FAM177A1, FAM193A, FAM222B, FANCI, FAT1, FBXL18, FEZ2, FGFR4, FN1, FNBP1L, FRAS1, FTL, G2E3, GALNT14, GCLM, GEMIN5, GGA2, GIGYF2, GIPC1, GIT1, GLI2, GNB1, GNG12, GNL2, GNPDA1,
GOLIM4, GPAT3, GPATCH4, GPC1, GPC6, GRAMD1A, GRB2, GSK3B, GTSE1, H3-3B, HECW1, HMGA1, HMMR, HNRNPC, HSF1, HSPA4, HSPG2, HSPH1, IARS1, IDH1, IFT74, IGF1R, IGF2BP3, IGFBP4, IKBIP,
INO80D, INTS10, ITFG1, ITGA3, ITGB3BP, ITPR1, ITSN2, KATNBL1, KDM4B, KIAA0232, KIAA0586, KLHL5, KPNB1, KRT18, KRT7, KRT8, KRT81, KTN1, LAPTM4A, LARP4B, LARS2, LATS1, LDAH, LGALS3BP, LIMS1,
LMAN2, LMNA, LRP10, LTA4H, MAGI3, MAML2, MAP1B, MAP2K1, MAP2K6, MAP3K2, MAP7, MARCHF5, MARCKS, MB21D2, MBD5, MBTD1, MED29, MELTF, METTL27, MFF, MGLL, MGST1, MIPOL1, MNX1, MPHOSPH8,
MRPL13, MRPL41, MRRF, MTDH, MTERF1, MYL6, MYO1B, MYOF, NAA60, NAV3, NBEA, NCAPD2, NCK1, NFAT5, NFATC3, NFE2L2, NFX1, NGLY1, NONO, NR3C1, NRCAM, NRSN2, NTN4, NTRK3, NUMA1,
NUMB, NXN, OS9, OTUB1, PACSIN2, PAFAH1B3, PALS2, PAPPA, PAPSS1, PAPSS2, PARD3, PARD3B, PARN, PCM1, PCNX2, PCNX4, PCSK6, PDK4, PDLIM5, PDSS2, PDZD8, PEX14, PFN1, PGM1, PHF21A,
PHF8, PIAS2, PIGB, PITPNA, PITPNM2, PKM, PLCL2, PLD5, PLEKHA7, PLEKHM3, PMS1, POC1B, POLA1, POLR2B, POLR2L, POTEF, PPA1, PPP1R21, PPP2R5E, PQBP1, PRAG1, PRKCA, PRKD2, PRKDC, PROCR,
PRSS23, PRSS3, PRXL2A, PTEN, PTGES2, PTP4A2, PTPN11, PTPN4, PTPRJ, PUS7, RAB10, RAB18, RAD21, RANBP17, RBM15, RBM47, RBPMS, RECQL5, REEP5, RGS20, RNASEH2C, RNF169, RNF217, RNF38, RNF43,
RNFT2, RPF2, RPL10A, RPL12, RPL23, RPL31, RPL35, RPL37A, RPL38, RPL39, RPL4, RPLP1, RPP25, RPS11, RPS16, RPS19, RPS23, RPSA, RRBP1, RRP36, RSL24D1, RTN3, RTN4RL2, RXRA, RYK,
S100A10, S100A11, S100A6, SACS, SANBR, SCAMP2, SCRN1, SDF2, SDF4, SEC24B, SEC31A, SEC63, SERPINE1, SFMBT2, SFT2D2, SFXN5, SGCD, SH3PXD2B, SLC1A5, SLC23A1, SLC25A15, SLC25A46, SLC25A5, SLC27A2, SLC35F3,
SLC6A4, SLC7A5, SMC4, SMIM44, SMURF1, SNAP25, SOS1, SP3, SPACA6, SPNS1, SRPK1, SSH2, ST8SIA4, STAT1, STAT3, STAT5B, STOM, STRBP, SUCO, SUFU, SUN2, SWAP70, SYNE2, SYNJ2, TACC3,
TANC2, TBC1D20, TBC1D22A, TBC1D8, TBCD, TEAD1, TGM2, THOC1, THUMPD3, TJP3, TLCD1, TLE1, TM4SF20, TM4SF4, TMC7, TMCC1, TMEM123, TMEM41B, TMOD3, TMPO, TOMM40, TOMM70, TOX2, TRAF5, TRIM14,
TRIM16, TRIM26, TSEN2, TSPAN14, TSTD1, TTC39C, TUBA1B, TXN2, UBAP1, UBB, UBE2E3, UBE2N, UBE2V2, UBR5, UBTF, UCHL5, UGDH, UGP2, UPF2, UQCC1, USP32, USP34, UST, VCL, VGLL4,
VPS13A, VPS25, VPS53, VTI1A, WARS1, WBP11, WDFY3, WDR62, WDR70, WWTR1, XPNPEP3, XPO5, YES1, ZBTB20, ZBTB35, ZBTB38, ZBTB7A, ZC3H15, ZDHHC7, ZFC3H1, ZFP64, ZFR, ZNF124, ZNF407, ZNF780B

Down-regulated or lower (500):
ABCC3, ABCC4, ABHD2, ABI1, ABI2, ACADVL, ACIN1, ACLY, ADAM17, ADGRG6, AHCYL1, AHI1, AK1, AKAP12, AKIRIN1, AKR1B10, AKT3, ALDH2, AMIGO2, ANK3, ANKH, ANKMY2, ANKS3, ANP32A, AOPEP,
AP1G1, AP2S1, API5, APP, ARB2A, ARF1, ARHGEF12, ARID1B, ARID2, ARL15, ATE1, ATL2, ATP2B1, ATP5MF, ATRX, ATXN2, AVL9, BAIAP2L1, BAZ2B, BBX, BCAS3, BCKDHB, BCL11B, BCL2L1, BICC1,
BIRC6, BLTP3B, BLVRB, BMPR1B, BRD10, BTRC, CABLES1, CACNA1D, CALR, CAMSAP1, CAMSAP2, CAPN7, CAPZB, CCDC68, CCND3, CCNI, CCT2, CDK17, CDYL, CEP170, CERS6, CHD1, CLASP1, CLASP2, CLIP1,
CLU, CMSS1, CNOT7, CNTN1, CNTNAP3, CNTNAP3B, COA1, CORO2A, CPEB2, CREB1, CRK, CSNK2A2, CTBP2, CTDSPL2, CUL5, CUX1, CYRIB, DARS1, DCAF10, DCAF6, DCAF7, DCAKD, DENND11, DENND1B, DHRS3,
DHX32, DHX37, DIAPH2, DIDO1, DIP2B, DNAJC3, DNM1, DOCK5, DPP8, DPY19L3, DSCAM, DTNB, DYNC2I1, DZANK1, DZIP1, EAPP, EBF1, EEF1D, EFNA5, EFR3A, EGFR, EHBP1, EIF2AK4, ELP4, EML4,
EPB41L5, EPS15, ERMP1, ERRFI1, ETV5, EXOC6, EXT1, EYA4, EZR, FAF2, FAM107B, FAR1, FARS2, FBXO11, FBXO42, FGA, FGB, FGD6, FGG, FHIT, FILIP1, FLVCR1, FMNL2, FNDC3A, FTH1,
GABRB3, GAPDH, GLB1, GLG1, GLIS3, GLO1, GNAQ, GOLM1, GOPC, GOSR1, GPATCH8, GPCPD1, GPRC5A, GPRC5C, GPS2, GSE1, GSR, GTF2IRD1, H6PD, HACD2, HDGF, HDHD5, HECTD4, HERC4, HGD,
HIBCH, HIP1, HIPK2, HMGCS1, HMGXB4, HNRNPA2B1, HNRNPF, HNRNPUL1, HSPA5, HSPBAP1, IDS, IER5L, IGSF1, IL1R1, ILRUN, INPP4A, INTS2, IQSEC2, IRS2, ITGB1, ITGB4, ITM2C, ITPA, ITPR2, ITSN1,
JARID2, KANSL1, KATNIP, KDELR2, KDM3B, KHDRBS1, KIAA1328, KIAA1671, KIF13A, KIFC3, KLF13, KLHL8, KNOP1, KYNU, LARGE1, LARS1, LDHA, LGR4, LIN52, LIN54, LMTK2, LOC112694756, LPGAT1, LRCH3, LRP8,
LRRFIP2, MAN2C1, MAP2K4, MAP2K5, MAP4K5, MED12, MED15, MEF2D, METTL16, MINK1, MKLN1, MLLT10, MLLT3, MORF4L1, MORF4L2, MPRIP, MPZL1, MRNIP, MTFR1, MTMR10, MTMR12, MTREX, MTUS1, MUC5AC, MYADM,
MYO18A, MYO19, MYO1D, MYO1E, MYO5A, MYO9A, NAP1L1, NAV1, NBAS, NCOA1, NCOA2, NCOA6, NCOA7, NEBL, NECTIN2, NFIB, NFKB1, NLGN4Y, NOP2, NOP56, NOSTRIN, NPAS2, NPM1, NPRL3, NR2F2,
NRAS, NRDC, NRG1, NRP1, NSD1, NSMCE2, NT5C2, NUDT19, NUP98, OGA, OPHN1, OSBPL9, P3H2, P4HB, PABPC1, PALLD, PAQR5, PARPBP, PAWR, PCCA, PCDH9, PDE10A, PDE1C, PDE3A, PDE7A,
PDE8A, PDXK, PICALM, PIGL, PIP5K1A, PLCB1, PLPP1, POLR2A, PPFIA1, PPIA, PPIB, PPP1R12A, PPP1R9A, PPP2R2A, PPP2R5A, PPP6R2, PRELID2, PRICKLE2, PRKACB, PRKCSH, PRPF8, PRRC2B, PTPN3, PTPRK, PTPRM,
PTPRS, PTRH2, PUM1, PUM2, PWWP2A, RAB28, RABGAP1L, RACK1, RAD18, RAD23B, RAD51B, RALGPS2, RAP1B, RAPGEF1, RASAL2, RASSF3, RBFOX3, RBL2, RBM33, RBM39, RBMS2, RDH11, REEP3, REV1, RFX3,
RFX7, RHOBTB1, RHOF, RICTOR, RILPL1, RMND5B, RNF115, RNF145, RORA, RPL15, RPL18, RPL19, RPL8, RPN2, RPRD2, RPS12, RPS13, RPS3, RPTOR, RRP12, RUSC2, SAMD4A, SEMA4B, SENP5, SENP6,
SEPTIN9, SERBP1, SERPINA2, SFPQ, SH3D19, SHTN1, SINHCAF, SIPA1L3, SKA2, SKIL, SKP1, SLC20A2, SLC25A13, SLC25A21, SLC2A13, SLC2A3, SLC38A1, SLC38A10, SLC38A2, SLC39A11, SLC39A14, SLC3A2, SLC4A4, SLK, SMAD2,
SMAD3, SMARCC1, SMIM14, SMYD3, SNF8, SNRNP200, SORT1, SPIRE1, SPPL3, SQSTM1, SRGAP1, SS18L1, SSR3, SSR4, ST3GAL5, STAM2, STARD7, STAU1, STIM1, STK24, STK38, STX12, SUZ12, SYT1, TACC2,
TANGO6, TBL1XR1, TCF12, TCP11L1, TEX9, TFAP2A, TFCP2, TFG, TFPI, TGIF1, THSD4, THSD7A, TJP1, TKT, TM9SF3, TMED3, TMEM120B, TMEM230, TMEM87A, TMSB10, TNFRSF10B, TNFRSF1A, TNRC18, TNRC6A, TOGARAM1,
TOR1AIP1, TPM4, TRA2A, TRA2B, TRAPPC1, TRIP12, TRIP4, TSC22D1, TSLIG1, TTC17, TTC28, TUBGCP5, TUFM, TXNRD1, UBAC2, UBE2E1, UBE2E2, UBE2H, UBE2R2, UBE3C, URI1, UROS, USP25, USP53, USP7,
USP9X, UTRN, VDAC2, VIM, VMP1, VPS13C, VPS35L, VPS54, WASHC5, WDPCP, WWC3, WWOX, XIAP, YLPM1, YWHAB, ZBTB4, ZEB1, ZMYM2, ZMYND8, ZNF148, ZNF280C, ZNF609, ZNF644, ZNRF1, ZNRF3

Gene set: A549 RESVERATROL 10UM 24H
